CPC014 A375 6H-s1475-10.0
Homo sapiens, Enrichr library LINCS L1000 Chem Pert

Set type: genes differentially expressed after treatment with a drug or compound
Resource: https://clue.io/

Up-regulated or higher (32):
AVEN, ERG28, HRH3, DDB2, MAP2K2, MTMR7, CYP2W1, TJAP1, ATP6V0E1, NPEPL1, TFDP1, ATXN10, REEP4, ABR, ACKR4, AP3S2, LOC1720, NPHS1, NOX4, CALU, CDK10, ADD3, MEIS3P1, NR4A3, ADAM28,
ECEL1, IGFBP1, NBR1, CYP1A2, NCR3, MARS1, KIF18B

Down-regulated or lower (72):
- ABCA6 (ATP binding cassette subfamily A member 6)
- ADAM23 (ADAM metallopeptidase domain 23)
- AGL (amylo-alpha-1,6-glucosidase and 4-alpha-glucanotransferase)
- AKT1 (AKT serine/threonine kinase 1)
- ALDH3B1 (aldehyde dehydrogenase 3 family member B1)
- ALDH7A1 (aldehyde dehydrogenase 7 family member A1)
- AMACR (alpha-methylacyl-CoA racemase)
- APBB2 (amyloid beta precursor protein binding family B member 2)
- APEH (acylaminoacyl-peptide hydrolase)
- APMAP (adipocyte plasma membrane associated protein)
- APOBR (apolipoprotein B receptor)
- APPBP2 (amyloid beta precursor protein binding protein 2)
- ARHGAP19 (Rho GTPase activating protein 19)
- ARHGAP22 (Rho GTPase activating protein 22)
- ARHGAP25 (Rho GTPase activating protein 25)
- ARHGAP28 (Rho GTPase activating protein 28)
- ARHGEF7 (Rho guanine nucleotide exchange factor 7)
- ARRB2 (arrestin beta 2)
- ATG12 (autophagy related 12)
- ATP6V0C (ATPase H+ transporting V0 subunit c)
- BBS9 (Bardet-Biedl syndrome 9)
- BHLHE40 (basic helix-loop-helix family member e40)
- BICD2 (BICD cargo adaptor 2)
- BMP3 (bone morphogenetic protein 3)
- C2 (complement C2)
- CA4 (carbonic anhydrase 4)
- CAD (carbamoyl-phosphate synthetase 2, aspartate transcarbamylase, and dihydroorotase)
- CARMIL1 (capping protein regulator and myosin 1 linker 1)
- CCDC30 (coiled-coil domain containing 30)
- CDC14B (cell division cycle 14B)
- CDC40 (cell division cycle 40)
- CDKN2D (cyclin dependent kinase inhibitor 2D)
- CEACAM3 (CEA cell adhesion molecule 3)
- CEP131 (centrosomal protein 131)
- CEP76 (centrosomal protein 76)
- CLINT1 (clathrin interactor 1)
- CMA1 (chymase 1)
- COL10A1 (collagen type X alpha 1 chain)
- COL4A3 (collagen type IV alpha 3 chain)
- CTF1 (cardiotrophin 1)
- CTNNAL1 (catenin alpha like 1)
- CTRB2 (chymotrypsinogen B2)
- CYP1A1 (cytochrome P450 family 1 subfamily A member 1)
- DCUN1D4 (defective in cullin neddylation 1 domain containing 4)
- DOCK5 (dedicator of cytokinesis 5)
- DPT (dermatopontin)
- DRP2 (dystrophin related protein 2)
- EBLN2 (endogenous Bornavirus like nucleoprotein 2)
- EIF2B3 (eukaryotic translation initiation factor 2B subunit gamma)
- ENPP1 (ectonucleotide pyrophosphatase/phosphodiesterase 1)
- FAM149B1 (family with sequence similarity 149 member B1)
- GABRA4 (gamma-aminobutyric acid type A receptor subunit alpha4)
- GTF3C2 (general transcription factor IIIC subunit 2)
- GYS1 (glycogen synthase 1)
- HCN2 (hyperpolarization activated cyclic nucleotide gated potassium and sodium channel 2)
- HFE (homeostatic iron regulator)
- HLA-DMA (major histocompatibility complex, class II, DM alpha)
- HLA-DQB1 (major histocompatibility complex, class II, DQ beta 1)
- HLA-DRA (major histocompatibility complex, class II, DR alpha)
- HSD17B11 (hydroxysteroid 17-beta dehydrogenase 11)
- IFNA14 (interferon alpha 14)
- IL4R (interleukin 4 receptor)
- JADE2 (jade family PHD finger 2)
- LAMP5 (lysosome associated membrane protein 5)
- LINC01565 (long independently transcribed non-coding RNA 1565)
- NRF1 (nuclear respiratory factor 1)
- PTPRF (protein tyrosine phosphatase receptor type F)
- RAB11FIP2 (RAB11 family interacting protein 2)
- SH3BP5 (SH3 domain binding protein 5)
- TMEM230 (transmembrane protein 230)
- TPD52L2 (TPD52 like 2)
- ZWINT (ZW10 interacting kinetochore protein)
